# Rna Bone Marrow Dendritic GSE158783 1

Organism: Mus musculus
Source: Enrichr library RNAseq Automatic GEO Signatures Mouse
Set type: genes differentially expressed between conditions of a GEO RNA-seq study

Up-regulated or higher (250):
Lpar5, Cyp4f37, Hmmr, Kif2c, Ipcef1, Ska2, Ubiad1, 4933430I17Rik, Mcm2, Gatm, Sbk2, Vangl2, Maoa, Itgae, Eif3j2, Zfp268, Nsdhl, Tmem151a, Cldn1, Hmgn2-ps, Tubd1, Alcam, Rrm1, Hgsnat, Steap3,
Adgra2, Gpr4, Rpl35a-ps4, Tesk2, Camk2b, Zfp985, Igkv10-96, Tpx2, Cdkl2, Ube2e2, Clec12a, Kif11, Igkv6-15, Zfp605, Lrrc20, Rpl35a-ps2, Mcm5, Tubb2b, Ckap2, Pira2-ps1, Ear1, Kif20a, Nbl1, Cdc6, Pdzk1ip1,
Elmo2, Ffar4, Gm4735, Fuca2, Gchfr, Lmo1, Mtss1, Septin11, Slc35a1, Zfp979, Fdft1, Ccnb1, Jchain, Klhl6, F2r, Gm38050, Rpl35a-ps6, Angptl7, Cdca8, Anxa4, Camk2a, Kntc1, BC035947, Nlrp10, Lmo2,
Kazn, Igkv12-41, Tie1, Gfi1b, Pira13, Gm7609, Igkv6-23, Plpp1, Itln1, Dpp7, Lrr1, Hdac9, Cip2a, Nqo1, Clec4b1, Col5a1, Rtn4rl1, Slc46a3, GM13225, Lilra6, Sult1a1, Scd2, Asf1b, Mapda, Eno1b,
Eif4g3, Espl1, Gm3375, Gm7334, RP23-179K7.3, Rpl35a-ps3, Gm10243, Catsperg2, Afp, Ighv1-64, Angptl2, Foxred2, Hdac1-ps, Ryr1, Slamf9, Pros1, Plcb4, Lcp2, Slc14a1, Zfp981, Uhrf1, Smc2, Ifi202b, Arsb, Lpl,
Clcn6, Shcbp1, Rrm2, Ceacam2, Or10aa1, Dnmt3a, Pla2g4b, Bub1, BC094916, Igkc, Dennd11, Cd72, Gm8615, Cxcl11, Gm10182, Jup, Srgap3, Gm6969, Idh3a, Grap, Stk32c, Cd5l, Nuf2, Stk10, Sdc3,
Ccna2, Ighv1-82, AA414768, Map4k1, Maob, Garem1, Gm14150, Cdc20, Orm1, Plk1, Ighm, Galnt9, Gm10693, Sqle, Lbh, Sdhb, Dcbld2, Mcm10, Rpl34-ps2, Gm5898, Enpp6, Parpbp, Polr1a, Lama3, Siglecf,
Ahnak2, Hr, Pglyrp1, BC002163, Eya3, Pclaf, Gm7887, Slc49a3, Scarb1, Alas1, Grap2, Cadm1, Gm7993, Septin3, Adam17, Gm15931, Endod1, Apol7e, St3gal5, Wfs1, Cited4, Myrf, Slc39a2, Mamdc2, Akr1c18,
Kif20b, Zdhhc2, Sla, Mmp28, Hvcn1, Racgap1, Ear-ps2, Myof, Spdl1, Septin9, Aspm, E2f6, L1cam, Ung, Mki67, Ankdd1a, Acot11, Btla, Syne1, Rpl34-ps1, Me2, Tfrc, Dna2, Rnf182, Igha,
Ccnd1, Hip1, Gm17771, Gm13230, RP24-229E19.1, Prune2, Zfp69, Zfp773, Samd9l, Cep55, Ptgir, Sytl1, Ifi203-ps, Or5v1, Anpep, Smim5, Itgad, Tmem25, Ppihl, Cnbd2, Slc39a8, Adk, Gm8730, Rnf144b, Septin6

Down-regulated or lower (250):
1600014C10Rik, Abcb1a, Abtb2, AC182748.2, Acsf2, Adamts9, Adgrg6, Akr1e1, Alkbh6, Ang, Aoc1, Ap3b1, Arap2, Arg2, Arrb2, Atp8b3, Auh, B3gnt7, Bace2, BC016579, Bmp1, Bmp2k, Btg3, C1qa, C1qb,
C1qc, C5ar1, C5ar2, Cabyr, Carmil1, Castor1, Cbarp, Ccdc163, Ccdc6, Ccdc93, Cd22, Cd6, Cd70, Cep85, Cgnl1, Chst11, Chst15, Clasp2, Clic4, Crem, Crip3, Cuedc1, Cx3cl1, Cystm1, Cytip,
Dab2, Ddhd1, Ddit4, Ddx18, Dgat1, Dmtn, Dnai7, Dnajb2, Dnajc12, Dnajc17, Dock9, Dusp5, Dusp6, Ears2, Edil3, Ehd1, Eif3j1, Eno2, Epb41, Epha1, Eps8l1, Etnk2, Exoc3l4, Ext1, Extl1,
Fbxo21, Fbxo44, Fcgr1, Fcgr3, Fkbp11, Galm, Gas6, Gga2, Gins3, Gli3, Glis3, Gls2, Gm13241, Gm13245, Gm13246, GM20721, Gnas, Got1, Gpalpp1, Gpd2, Gpr157, Gpr176, Gpr65, Greb1, Helz2,
Hmgn2, Hpn, Htra1, Iffo2, Ifi204, Igfbp4, Ikzf4, Il23r, Il31ra, Il4ra, Insl6, Isoc2b, Itga4, Itga6, Kansl3, Kcnt1, Kdm4a, Klhl8, Klk1b1, Ktn1, Lrch4, Mafb, Map3k1, Map4k4, Mex3b,
Mmd, Mmp25, Mndal, Mrfap1, Ms4a4a, Msrb3, Mag, Mxi1, Myh7, Ndufs5, Nfil3, Nfkbib, Nhlrc2, Nmnat3, Nod2, Nrg1, Nrn1l, Nuak2, Odc1, Paf1, Pcbp4, Pcgf5, Pdcd1, Pde3b, Pde4b,
Pde4d, Phf24, Pik3cg, Pink1, Pirb, Pkib, Pla1a, Plcl1, Plekhg2, Plod1, Pnp2, Pop4, Pot1b, Pou4f1, Ppdpf, Ppp1r1a, Ppp1r3e, Prkar2b, Ptk6, Ptpn3, Ptprf, Rab13, Rab6b, Rab8b, Ramp3,
Rbbp8, Rerg, Rgmb, Rnf17, Rnf217, Rps7, Satb1, Sbsn, Scin, Scpep1, Sdc1, Sema4c, Sema7a, Sepsecs, Septin4, Serpinb6b, Serpinb9, Sh2d1b1, Slc15a3, Slc25a28, Slc30a2, Slc41a1, Slit1, Smarce1, Smpdl3b,
Sp140, Spata31d1b, Spint1, Spred1, Spred3, Spry1, Srms, Ss18l1, Ssh1, Stat4, Stkld1, Syn3, Tarm1, Tbc1d30, Thap6, Thbs1, Tinagl1, Tmem131, Tmem132a, Tmem151b, Tmem198b, Tmie, Tmtc2, Tnfrsf9, Tnfsf9,
Tob1, Tox3, Trf, Trim25, Tspan13, Ttc39c, Tuba1a, Uap1, Uchl1, Uvrag, Vdr, Vegfa, Vps13d, Whrn, Zfp125, Zfp386, Zfp598, Zfp626, Zfp945, Zfp987, Zfp991, Zhx2, Znf41-ps, Zrsr2-ps1, Zxdb

Study: GSE158783
